Ponatinib_NCI-H2030
Homo sapiens, Harmonizome dataset Tahoe Therapeutics Tahoe 100M Perturbation Atlas

Ponatinib perturbation in NCI-H2030 cell line (Tahoe Therapeutics)

Set type: drug perturbation
Association: gene-drug perturbation associations by differential expression of gene following drug perturbation
Measurement: gene expression by RNA-seq

Increased expression (100):
PABPC1, IGF2, HSPA5, HSP90B1, TPM3, HMGA1, GAPDH, CALR, P4HB, RPL23, ERO1A, RPS3, CRIM1, RPL6, RPS8, EEF1G, YBX1, TPD52, MTHFD2, RPS2, RPS4Y1, PPP3CA, DDIT4, PFN1, TPT1,
HNRNPA2B1, RPL13A, ACTG1, CANX, RPS21, PPP1R15A, RPL26, BHLHE40, RPL36, SLC2A3, ANKRD11, SRGN, STC2, PAWR, HNRNPA1, UBASH3B, RPL37A, POTEF, TFRC, GADD45B, PDIA6, MYH9, RPL18, EPB41L2, GANAB,
EEF2, RPS12, RPS29, ZNF292, TRMT112, EIF1, PUM1, RPL8, FOSB, POLR2A, CHN1, RBM39, B2M, LMNA, NQO1, NUP58, UGCG, RPL35A, CSNK1A1, NR4A1, RPL5, FNBP1L, UBR5, SF3B2, RSRC2,
BZW2, SRGAP1, FTH1, HERPUD1, MLLT10, PLS3, CALU, SPRED2, TBC1D8, EIF2S2, COX6A1, MARCHF4, LPP, NOP58, RLF, RPL7, RBM8A, SERF2, HSPA8, VGLL4, HNRNPC, CYRIB, RPS6, RPS25, HYOU1

Decreased expression (100):
MT2A, PDE4D, ROBO2, TM4SF1, FTL, TMSB10, TXNRD1, GRAMD1B, PM20D1, AKAP12, CXCL8, IER3, RPLP1, ZFAND3, GBE1, THSD4, PLOD2, WWOX, BIRC3, USP34, YWHAZ, VPS13B, NRG1, LANCL1, JMJD1C,
CFLAR, TTC28, IMMP2L, VIM, MAP3K20, PKM, S100A6, IL6, RB1CC1, ZBTB20, NFE2L2, STC1, EXOC6B, EIF4G3, ALCAM, COXFA4L3, GLIS3, AGAP1, TNPO1, RPL4, IGFBP3, NSMCE2, RPL31, KYNU, CCT4,
CENPF, OSMR, ITGB1, CYP1B1, FNDC3B, BICC1, RAD51B, RASAL2, VMP1, SPIDR, EIF5B, ETS1, CALM1, NIPBL, AFF4, RALGAPA1, RBM25, DST, PTPRM, SCD, PITPNC1, UBC, TANC2, PSMD7, FAF1,
FHIT, ANKRD12, BTG1, MAML3, ELL2, SHTN1, MAP1B, PPP2R5C, BIRC6, KIAA0319, PRDX1, PNRC1, MAP3K2, NBEAL1, BAZ2B, ATXN10, NEMF, PFKP, GULP1, CYP24A1, NR4A2, ARB2A, ASH1L, NAV3, CDKAL1
